CRCGN015_MCF10A_48H:I12
Homo sapiens, Harmonizome dataset Carcinogenome Chemical Perturbation Carcinogenicity Signatures

aroclor 1260 10.65 um perturbation at 48 h in MCF10A (Carcinogenome)

Set type: small molecule perturbation
Association: gene-small molecule perturbation associations by differential expression of gene following small molecule perturbation
Measurement: gene expression by L1000 assay

Decreased expression (12):
- S100A8 (S100 calcium binding protein A8)
- ISOC1 (isochorismatase domain containing 1)
- COG7 (component of oligomeric golgi complex 7)
- LSM5 (LSM5 homolog, U6 small nuclear RNA and mRNA degradation associated)
- AKR7A3 (aldo-keto reductase family 7 member A3)
- GRB7 (growth factor receptor bound protein 7)
- PSMD10 (proteasome 26S subunit, non-ATPase 10)
- KRT14 (keratin 14)
- AKR7A2 (aldo-keto reductase family 7 member A2)
- RND3 (Rho family GTPase 3)
- CLTB (clathrin light chain B)
- GDPD3 (glycerophosphodiester phosphodiesterase domain containing 3)
